Organism: Homo sapiens
Source: Harmonizome dataset Tahoe Therapeutics Tahoe 100M Perturbation Atlas
Set type: drug perturbation
Association: gene-drug perturbation associations by differential expression of gene following drug perturbation
Measurement: gene expression by RNA-seq

Increased expression (100):
- MT2A (metallothionein 2A)
- DST (dystonin)
- ERRFI1 (ERBB receptor feedback inhibitor 1)
- TP63 (tumor protein p63)
- HLA-B (major histocompatibility complex, class I, B)
- NFAT5 (nuclear factor of activated T cells 5)
- PSD3 (pleckstrin and Sec7 domain containing 3)
- FMNL2 (formin like 2)
- EIF2AK2 (eukaryotic translation initiation factor 2 alpha kinase 2)
- PRELID2 (PRELI domain containing 2)
- NPAS2 (neuronal PAS domain protein 2)
- GBE1 (1,4-alpha-glucan branching enzyme 1)
- BCAR3 (BCAR3 adaptor protein, NSP family member)
- BIRC3 (baculoviral IAP repeat containing 3)
- RAD51B (RAD51 paralog B)
- PTPN12 (protein tyrosine phosphatase non-receptor type 12)
- SEMA3A (semaphorin 3A)
- WWTR1 (WW domain containing transcription regulator 1)
- STAT1 (signal transducer and activator of transcription 1)
- RNF213 (ring finger protein 213)
- DPYD (dihydropyrimidine dehydrogenase)
- GCLM (glutamate-cysteine ligase modifier subunit)
- HIVEP3 (HIVEP zinc finger 3)
- EZR (ezrin)
- MT1E (metallothionein 1E)
- B2M (beta-2-microglobulin)
- NUCKS1 (nuclear casein kinase and cyclin dependent kinase substrate 1)
- SQSTM1 (sequestosome 1)
- PARP14 (poly(ADP-ribose) polymerase family member 14)
- SMYD3 (SET and MYND domain containing 3)
- KMT2E (lysine methyltransferase 2E (inactive))
- RPS12 (ribosomal protein S12)
- CAPRIN2 (caprin family member 2)
- GNGT1 (G protein subunit gamma transducin 1)
- YWHAG (tyrosine 3-monooxygenase/tryptophan 5-monooxygenase activation protein gamma)
- PLEKHA4 (pleckstrin homology domain containing A4)
- SVIL (supervillin)
- PRRC2C (proline rich coiled-coil 2C)
- RTTN (rotatin)
- RUNX1 (RUNX family transcription factor 1)
- SPAG9 (sperm associated antigen 9)
- IMMP2L (inner mitochondrial membrane peptidase subunit 2)
- RPL36 (ribosomal protein L36)
- IQCJ-SCHIP1 (IQCJ-SCHIP1 readthrough)
- VCL (vinculin)
- SYAP1 (synapse associated protein 1)
- SPIDR (scaffold protein involved in DNA repair)
- PMEPA1 (prostate transmembrane protein, androgen induced 1)
- FERMT1 (FERM domain containing kindlin 1)
- HLA-A (major histocompatibility complex, class I, A)
- SYNE2 (spectrin repeat containing nuclear envelope protein 2)
- PLK2 (polo like kinase 2)
- NT5E (5'-nucleotidase ecto)
- PTP4A2 (protein tyrosine phosphatase 4A2)
- ACTN1 (actinin alpha 1)
- SP100 (SP100 nuclear body protein)
- IGF2BP3 (insulin like growth factor 2 mRNA binding protein 3)
- CEP128 (centrosomal protein 128)
- IFI6 (interferon alpha inducible protein 6)
- SDC4 (syndecan 4)
- ERC2 (ELKS/RAB6-interacting/CAST family member 2)
- PDE8A (phosphodiesterase 8A)
- KLF6 (KLF transcription factor 6)
- POLA1 (DNA polymerase alpha 1, catalytic subunit)
- TRIM56 (tripartite motif containing 56)
- AREG (amphiregulin)
- ENO1 (enolase 1)
- PARP9 (poly(ADP-ribose) polymerase family member 9)
- IFITM1 (interferon induced transmembrane protein 1)
- HELZ2 (helicase with zinc finger 2)
- IFIH1 (interferon induced with helicase C domain 1)
- WSB1 (WD repeat and SOCS box containing 1)
- UBAP2L (ubiquitin associated protein 2 like)
- SPATS2L (spermatogenesis associated serine rich 2 like)
- AKAP12 (A-kinase anchoring protein 12)
- JAK1 (Janus kinase 1)
- FUS (FUS DNA/RNA binding protein)
- SLC25A37 (solute carrier family 25 member 37)
- ANKIB1 (ankyrin repeat and IBR domain containing 1)
- THOC2 (THO complex subunit 2)
- RASSF8 (Ras association domain family member 8)
- CDK6 (cyclin dependent kinase 6)
- ANKRD36 (ankyrin repeat domain 36)
- CXCL8 (C-X-C motif chemokine ligand 8)
- CFLAR (CASP8 and FADD like apoptosis regulator)
- SLK (STE20 like kinase)
- IFIT3 (interferon induced protein with tetratricopeptide repeats 3)
- PUM1 (pumilio RNA binding family member 1)
- CSF3 (colony stimulating factor 3)
- PRKCE (protein kinase C epsilon)
- ASPH (aspartate beta-hydroxylase)
- BRCA1 (BRCA1 DNA repair associated)
- USP11 (ubiquitin specific peptidase 11)
- EREG (epiregulin)
- PODXL (podocalyxin like)
- IFIT1 (interferon induced protein with tetratricopeptide repeats 1)
- ANGPTL4 (angiopoietin like 4)
- F2R (coagulation factor II thrombin receptor)
- TPR (translocated promoter region, nuclear basket protein)
- XRN1 (5'-3' exoribonuclease 1)

Decreased expression (100):
GAPDH, HSP90B1, HSPA5, SRGAP1, LOC112694756, TXNRD1, EEF2, POTEF, UAP1, PABPC1, DLG1, CANX, SLC38A2, P4HB, AHNAK, GPRC5A, ZFP36L1, PHLDA1, EGR1, GARS1, HMGA1, ACTG1, SLC4A7, ERO1A, FTH1,
TMSB10, RAI1, GSK3B, NPM1, PDIA3, HDLBP, EEF1G, DENND1A, VIM, SMURF2, MAP1LC3B, MYOF, PDIA6, EFNA5, GNPDA1, SEMA3C, RPS6, RPLP0, TAPBP, SCD, GCNT2, ASAP1, SMG1, IARS1, PPP2R2A,
UPP1, EHBP1, ANXA1, CLIP2, RPL35A, RAPH1, SERPINB1, TMEM123, TNFRSF6B, EIF1, RASAL2, WASF2, SOD2, CNOT1, BSG, OLA1, STXBP5, ADAM17, LMAN1, HSPA9, RPL4, SLC39A10, CNOT2, LRPPRC, MYC,
SGK1, TMSB4X, RHOA, TNFRSF10B, FNDC3B, ZNF207, ARHGAP29, MBNL2, PGK1, PIK3C2A, CSMD3, NEK10, OSMR, ADAM9, TRIP12, SLC20A2, UBC, GOLGA4, ENO2, RPS16, CMSS1, EPS15, EIF3M, SEC61A1, ARF6

Set: (R)-Verapamil (hydrochloride)_MIA PaCa-2
(R)-Verapamil (hydrochloride) perturbation in MIA PaCa-2 cell line (Tahoe Therapeutics)
